Set: Master Cofactors Specification Dualfactor Rnaseq GSE159332 4
Species: Homo sapiens
Database: Enrichr library RNAseq Automatic GEO Signatures Human
Study: GSE159332
Set type: genes differentially expressed between conditions of a GEO RNA-seq study

Up-regulated or higher (250):
ABCA3, ADAM11, ADGRL3, AFAP1, ALCAM, AMOT, ANK2, ANXA2, APBA2, APBB1, APC, APLP1, ARHGAP21, ARMCX3, ATAT1, ATCAY, ATP1A3, ATP1B1, ATP6V0A1, ATP6V1G2, ATP8A1, ATP9A, BAALC, BACH2, BASP1,
BICD1, BRSK1, BTBD17, BTG2, C14orf132, CACNA2D1, CACNG4, CADM1, CADM3, CADPS, CBFA2T2, CCDC50, CD47, CDH2, CDO1, CEP170, CHD7, CHGB, CHRNA3, CHRNB2, CHST8, CLASP1, CLASP2, CLCN4, CNST,
CNTN2, CPE, CRMP1, CTNNA2, CTNND2, CXCR4, DCHS1, DCTN1, DCX, DLL3, DNAJC6, DPYSL2, DPYSL4, DPYSL5, DUSP4, DYNC1H1, EDIL3, EEIG2, EFR3B, ELAVL2, ELAVL4, ENC1, ENO2, EPB41L3, ETV5,
F2R, FAM219A, FNDC5, GAB2, GABBR1, GAP43, GDI1, GFRA1, GNAO1, GNG2, GNG3, GPC2, GPRIN3, GRIK3, GRM2, GSK3B, HECTD4, HERC1, HP1BP3, HSPA12A, IDS, IGDCC3, INA, INKA2, ITGA7,
KALRN, KIDINS220, KIF1B, KIF3C, KIF5A, KIF5C, KIFAP3, KLC1, KLF13, KLF7, L1CAM, LCOR, LGI2, LRRC55, LZTS1, MAGED1, MAML3, MANEAL, MAP1B, MAP1LC3B, MAP4K4, MAPRE2, MARCHF6, MEIS3, MIB1,
MLLT11, MXRA7, MYCBP2, MYO5A, MYO9A, NAPB, NAV1, NCALD, NCAM1, NCAN, NDRG4, NEFL, NEFM, NEO1, NFASC, NGFR, NKAIN1, NMNAT2, NNAT, NPR2, NRG1, NRP1, NRP2, NSG1, OLFM1,
PALM, PARM1, PARP6, PCBP4, PEAK1, PEG10, PELI2, PHC2, PHF21B, PHLDA1, PIK3C2B, PIK3R1, PIK3R3, PJA2, PKIA, PNMA2, PPM1E, PPM1L, PPP1R17, PREX1, PRKG1, PTN, PTPRD, RAB3C, RAB6B,
RAI14, RALGDS, RAPGEF5, RBFOX2, REEP1, RGMB, RGS10, RHOB, RHOU, RIMS3, ROBO1, ROBO2, RPRM, RPS6KA2, RTN1, RTN4, RUFY3, RUNX1T1, SCARB2, SDK1, SEPTIN3, SEPTIN6, SERINC1, SERPINI1, SESN3,
SGCB, SHF, SHISA6, SIPA1L2, SLC4A8, SNCG, SNN, SOX11, SPAG9, SPP1, SRGAP3, STMN1, STMN2, STMN3, STXBP1, SULF2, SVIP, SYP, SYT1, SYT11, SYT4, TAGLN3, TCAF1, TERF2IP, TGFBR1,
THSD7B, TIAM2, TMEM121B, TMEM132A, TMEM169, TMOD2, TNC, TP53I11, TP53INP1, TP53INP2, TRAK1, TSPAN14, TTC3, TUBA1A, TUBB3, VASH1, VIM, WDFY3, WDR47, WIPI1, XKR7, YWHAG, ZKSCAN1, ZMIZ1, ZNF664

Down-regulated or lower (250):
ABRACL, AC010970.2, ACTC1, ADCY2, ADSL, AHCY, AIF1L, AK4, ALDH18A1, ALDH1B1, AMD1, ANOS1, AP1M2, APEH, ATP1A1, AURKB, BAK1, BCL2L12, BIRC5, BOD1, BUB1B, C1QBP, CA14, CALD1, CAPG,
CBR1, CBS, CCNA2, CCNB1, CD9, CDC20, CDCA5, CDCA7, CDCA7L, CDH3, CENPV, CHEK2, CKS1B, CKS2, CLDN6, CLDN7, CNMD, COL14A1, CRIPTO, CSRP2, CTSC, DCTPP1, DMKN, DNMT3B, DPPA4,
DUT, EBNA1BP2, EIF2AK4, EIF5A, ENO1, EPCAM, EPHA1, ERBB3, ERVMER34-1, ESRP1, ETS1, FBL, FGFR4, FKBP10, FKBP4, FOXA3, FZD7, GART, GFPT2, GINS1, GINS2, GLB1L3, GLDC, GNPDA1, GPC4,
GPR176, GRID2, GULP1, H2AZ1, HADH, HAPLN3, HDAC1, HDGF, HEPH, HLA-A, HLA-C, HMGA1, HMGA2, HMGN1, HNRNPC, HNRNPF, HSPD1, HTR7, IDO1, IFRD2, IGFBP4, IMPA2, IMPDH2, IQGAP2, ITGA6,
ITGB5, ITM2A, ITM2C, KCNK5, KDR, KIF2C, KRT19, LAPTM4B, LCK, LDHA, LEFTY1, MAP7, MAT2B, MCM2, MCM3, MCM4, MCM5, MCM6, MCM7, MEST, MFAP2, MFGE8, MGST1, MOV10, MRPL11,
MSH6, MT1X, MTHFD1, MYBL2, NANOG, NASP, NFE2L3, NODAL, NPM1, NPM3, NQO2, OSBPL10, PALD1, PAWR, PCDH1, PCNA, PDIA6, PFAS, PFKP, PGAM1, PGM1, PHB1, PHB2, PHC1, PIMREG,
PLIN3, PLK1, PLPP2, POC1A, POLR3G, POU5F1, PPIB, PPIF, PPT1, PRELID1, PRSS8, PSRC1, PTMA, PTTG1, PYCR1, PYCR2, QSOX1, RAB34, RAC3, RAN, RARRES2, RBM47, RCC1, RCC2, RFLNB,
RPL22L1, RPL27A, RPL35, RPL41, RPL8, RPLP0, RPS10, RPS18, RPS3, RPS6, RPS7, RPSA, RRAS2, RRM2, SACK1D, SDHD, SEMA3A, SEPHS1, SERPINH1, SFRP1, SFRP2, SINHCAF, SIVA1, SKIL, SKP2,
SLC16A1, SLC1A5, SLC25A5, SLC38A5, SLC39A1, SLC39A14, SLC39A8, SLC7A3, SMO, SMPDL3B, SNRPB, SNRPN, SOCS3, SORD, SPINT2, SRSF3, STK26, STOML2, SUCLG2, SYNGR2, TAGLN, TEAD4, TERF1, TGIF1, THY1,
TKT, TMEM125, TMEM165, TMEM63A, TMT1A, TNFRSF8, TPM4, TPST2, TRAP1, TRMT112, TTC39C, TUBA1C, TUBA4A, TXNDC5, TYRO3, UBE2C, UNC119B, UNG, USP44, VCL, VRTN, VSNL1, WWC2, YAP1, ZFP42
